# CRCGN013_HEPG2_24H:K14

Organism: Homo sapiens
Source: Harmonizome dataset Carcinogenome Chemical Perturbation Carcinogenicity Signatures
Set type: small molecule perturbation
Association: gene-small molecule perturbation associations by differential expression of gene following small molecule perturbation
Measurement: gene expression by L1000 assay

DMBA 19.8 um perturbation at 24 h in HEPG2 (Carcinogenome)

Increased expression (82):
- CDPF1 (cysteine rich DPF motif domain containing 1)
- ABHD4 (abhydrolase domain containing 4, N-acyl phospholipase B)
- P4HTM (prolyl 4-hydroxylase, transmembrane)
- CNPY3 (canopy FGF signaling regulator 3)
- INPP1 (inositol polyphosphate-1-phosphatase)
- ABCB6 (ATP binding cassette subfamily B member 6 (LAN blood group))
- GATA3 (GATA binding protein 3)
- TXNRD1 (thioredoxin reductase 1)
- TUBB6 (tubulin beta 6 class V)
- CYCS (cytochrome c, somatic)
- DDB2 (damage specific DNA binding protein 2)
- MICALL1 (MICAL like 1)
- BLCAP (BLCAP apoptosis inducing factor)
- RELB (RELB proto-oncogene, NF-kB subunit)
- KIFBP (kinesin family binding protein)
- SQSTM1 (sequestosome 1)
- FOSL1 (FOS like 1, AP-1 transcription factor subunit)
- LRP10 (LDL receptor related protein 10)
- KEAP1 (kelch like ECH associated protein 1)
- UBQLN2 (ubiquilin 2)
- GPC1 (glypican 1)
- BACE2 (beta-secretase 2)
- CCL2 (C-C motif chemokine ligand 2)
- RPP38 (ribonuclease P/MRP subunit p38)
- VAT1 (vesicle amine transport 1)
- RFNG (RFNG O-fucosylpeptide 3-beta-N-acetylglucosaminyltransferase)
- EPHB2 (EPH receptor B2)
- MAP7D1 (MAP7 domain containing 1)
- CCDC85B (coiled-coil domain containing 85B)
- DNAJB2 (DnaJ heat shock protein family (Hsp40) member B2)
- CTSL (cathepsin L)
- SQOR (sulfide quinone oxidoreductase)
- KLHL21 (kelch like family member 21)
- SSBP2 (single stranded DNA binding protein 2)
- HSPA1A (heat shock protein family A (Hsp70) member 1A)
- KCNK1 (potassium two pore domain channel subfamily K member 1)
- IER3 (immediate early response 3)
- MYBL2 (MYB proto-oncogene like 2)
- MAST2 (microtubule associated serine/threonine kinase 2)
- DUSP14 (dual specificity phosphatase 14)
- DYRK3 (dual specificity tyrosine phosphorylation regulated kinase 3)
- CIAO3 (cytosolic iron-sulfur assembly component 3)
- XPC (XPC complex subunit, DNA damage recognition and repair factor)
- ZFP36 (ZFP36 zinc finger CCCH-type)
- ATP11B (ATPase phospholipid transporting 11B (putative))
- HERC6 (HECT and RLD domain containing E3 ubiquitin protein ligase family member 6)
- PLK3 (polo like kinase 3)
- CASC3 (CASC3 exon junction complex subunit)
- DDIT4 (DNA damage inducible transcript 4)
- CCDC86 (coiled-coil domain containing 86)
- SHC1 (SHC adaptor protein 1)
- TIAM1 (TIAM Rac1 associated GEF 1)
- PHLDA3 (pleckstrin homology like domain family A member 3)
- IL4R (interleukin 4 receptor)
- GARS1 (glycyl-tRNA synthetase 1)
- MTHFD2 (methylenetetrahydrofolate dehydrogenase (NADP+ dependent) 2, methenyltetrahydrofolate cyclohydrolase)
- IP6K2 (inositol hexakisphosphate kinase 2)
- GATA2 (GATA binding protein 2)
- PEX11A (peroxisomal biogenesis factor 11 alpha)
- LSR (lipolysis stimulated lipoprotein receptor)
- RNF220 (ring finger protein 220)
- MISP (mitotic spindle positioning)
- RPRD2 (regulation of nuclear pre-mRNA domain containing 2)
- PPRC1 (PPARG related coactivator 1)
- AEN (apoptosis enhancing nuclease)
- DIPK1A (divergent protein kinase domain 1A)
- ATG9A (autophagy related 9A)
- YTHDF1 (YTH N6-methyladenosine RNA binding protein F1)
- NOC4L (nucleolar complex associated 4 homolog)
- PRR15L (proline rich 15 like)
- NPDC1 (neural proliferation, differentiation and control 1)
- ABL1 (ABL proto-oncogene 1, non-receptor tyrosine kinase)
- ADGRG1 (adhesion G protein-coupled receptor G1)
- PRKCQ (protein kinase C theta)
- TP53I3 (tumor protein p53 inducible protein 3)
- PCDHB11 (protocadherin beta 11)
- FBXO2 (F-box protein 2)
- P4HA2 (prolyl 4-hydroxylase subunit alpha 2)
- GPX7 (glutathione peroxidase 7)
- ZNF423 (zinc finger protein 423)
- HLA-DRA (major histocompatibility complex, class II, DR alpha)
- CXCR4 (C-X-C motif chemokine receptor 4)

Decreased expression (89):
LDHD, PKIG, DNAJA3, ADI1, CCNB2, POLR2I, IARS2, FGFR4, RFC2, HMGCR, PSRC1, CNDP2, PTPRK, HMGCS1, ISOC1, EXT1, MSRA, PLEKHJ1, ANO10, ICAM3, PPP2R5E, YME1L1, CACNG3, ENOPH1, ST6GALNAC2,
HMG20B, ALDOC, NR1H4, ITGB1BP1, USP6NL, C5, MNAT1, PGM1, SPAG4, FDFT1, MAP3K4, POLE2, PLK1, DERA, PCNA, CEBPA, KLHDC2, PLS1, RHOBTB1, BNIP3L, GNAS, RSU1, ANKRD27, TIMM9, SOAT2,
CNKSR2, EGF, ETFA, HMGA2, HS2ST1, CCKBR, MOCS2, INHA, ZNF586, PROS1, PDIA6, AURKB, OR7C1, VTI1B, ZMIZ1, THEM6, MAP2K1, MTHFD2L, GDPD5, ITGA1, PUM2, DHRS7, DENND2D, PHF24, CABP1,
EPB41L2, NPTX1, HIBCH, GLRX5, OXR1, DUS4L, CASP7, ATF6, ZNF274, SMIM10L1, PSMD6, PCBD1, ECH1, HEATR1
